Organism: Homo sapiens
Source: Enrichr library LINCS L1000 Chem Pert
Set type: genes differentially expressed after treatment with a drug or compound
Resource: https://clue.io/

Up-regulated or higher (78):
- ADGRE5 (adhesion G protein-coupled receptor E5)
- ALDH3A1 (aldehyde dehydrogenase 3 family member A1)
- AQP3 (aquaporin 3 (Gill blood group))
- BAG3 (BAG cochaperone 3)
- CACYBP (calcyclin binding protein)
- CADM1 (cell adhesion molecule 1)
- CHGB (chromogranin B)
- CLIC5 (CLIC family member 5)
- CSRP2 (cysteine and glycine rich protein 2)
- CYB5A (cytochrome b5 type A)
- DDIT4 (DNA damage inducible transcript 4)
- DLK1 (delta like non-canonical Notch ligand 1)
- DNAJA1 (DnaJ heat shock protein family (Hsp40) member A1)
- DNAJB1 (DnaJ heat shock protein family (Hsp40) member B1)
- DNAJB4 (DnaJ heat shock protein family (Hsp40) member B4)
- DNAJB9 (DnaJ heat shock protein family (Hsp40) member B9)
- DNAJC12 (DnaJ heat shock protein family (Hsp40) member C12)
- EDEM1 (ER degradation enhancing alpha-mannosidase like protein 1)
- FGFR2 (fibroblast growth factor receptor 2)
- FMO3 (flavin containing dimethylaniline monoxygenase 3)
- GNAL (G protein subunit alpha L)
- GPRC5A (G protein-coupled receptor class C group 5 member A)
- HDAC6 (histone deacetylase 6)
- HSPA1A (heat shock protein family A (Hsp70) member 1A)
- HSPA5 (heat shock protein family A (Hsp70) member 5)
- HSPA6 (heat shock protein family A (Hsp70) member 6)
- HSPA8 (heat shock protein family A (Hsp70) member 8)
- HSPB1 (heat shock protein family B (small) member 1)
- HSPD1 (heat shock protein family D (Hsp60) member 1)
- HSPE1 (heat shock protein family E (Hsp10) member 1)
- HSPH1 (heat shock protein family H (Hsp110) member 1)
- KRT4 (keratin 4)
- KYNU (kynureninase)
- LBH (LBH regulator of Wnt signaling pathway)
- LIMCH1 (LIM and calponin homology domains 1)
- LITAF (lipopolysaccharide induced TNF factor)
- MSLN (mesothelin)
- MT1E (metallothionein 1E)
- MT1H (metallothionein 1H)
- MT1M (metallothionein 1M)
- MT1X (metallothionein 1X)
- MT2A (metallothionein 2A)
- NEBL (nebulette)
- NEDD9 (neural precursor cell expressed, developmentally down-regulated 9)
- NLRP2 (NLR family pyrin domain containing 2)
- NPTX2 (neuronal pentraxin 2)
- NR3C1 (nuclear receptor subfamily 3 group C member 1)
- OAT (ornithine aminotransferase)
- OPN3 (opsin 3)
- PAPSS2 (3'-phosphoadenosine 5'-phosphosulfate synthase 2)
- PDZD2 (PDZ domain containing 2)
- PLAC8 (placenta associated 8)
- PLK2 (polo like kinase 2)
- PON2 (paraoxonase 2)
- PRKCZ (protein kinase C zeta)
- RAB11FIP1 (RAB11 family interacting protein 1)
- RHOB (ras homolog family member B)
- SFTPB (surfactant protein B)
- SFTPC (surfactant protein C)
- SFTPD (surfactant protein D)
- SIK1 (salt inducible kinase 1)
- SLC39A6 (solute carrier family 39 member 6)
- SLC6A14 (solute carrier family 6 member 14)
- SNAP25 (synaptosome associated protein 25)
- SPOCK2 (SPARC (osteonectin), cwcv and kazal like domains proteoglycan 2)
- STAT4 (signal transducer and activator of transcription 4)
- SYBU (syntabulin)
- SYT1 (synaptotagmin 1)
- TACC2 (transforming acidic coiled-coil containing protein 2)
- TCIM (transcriptional and immune response regulator)
- TENT5A (terminal nucleotidyltransferase 5A)
- TGFA (transforming growth factor alpha)
- TGM2 (transglutaminase 2)
- TMEM100 (transmembrane protein 100)
- TSPAN13 (tetraspanin 13)
- UGP2 (UDP-glucose pyrophosphorylase 2)
- VAMP8 (vesicle associated membrane protein 8)
- WIF1 (Wnt inhibitory factor 1)

Down-regulated or lower (28):
- SOX9 (SRY-box transcription factor 9)
- CREB1 (cAMP responsive element binding protein 1)
- GRB14 (growth factor receptor bound protein 14)
- ACTN1 (actinin alpha 1)
- LTF (lactotransferrin)
- TPR (translocated promoter region, nuclear basket protein)
- TIMM9 (translocase of inner mitochondrial membrane 9)
- NRN1 (neuritin 1)
- SLC16A1 (solute carrier family 16 member 1)
- TGFB1 (transforming growth factor beta 1)
- GALNT6 (polypeptide N-acetylgalactosaminyltransferase 6)
- COL1A2 (collagen type I alpha 2 chain)
- ITGB4 (integrin subunit beta 4)
- AREG (amphiregulin)
- RRS1 (regulator of ribosome synthesis 1)
- BEX3 (brain expressed X-linked 3)
- HES1 (hes family bHLH transcription factor 1)
- STAB1 (stabilin 1)
- PRSS2 (serine protease 2)
- TSPAN8 (tetraspanin 8)
- COL1A1 (collagen type I alpha 1 chain)
- KLK5 (kallikrein related peptidase 5)
- CDH11 (cadherin 11)
- LGALS4 (galectin 4)
- TFF1 (trefoil factor 1)
- CA2 (carbonic anhydrase 2)
- KRT6B (keratin 6B)
- IER3 (immediate early response 3)

Gene list: LJP005 SKBR3 3H-NVP-AUY922-1.11
